SALL4
Homo sapiens, Harmonizome dataset CM4AI KOLF21J CRISPRi Gene Perturbation Atlas

spalt-like transcription factor 4. The protein encoded by this gene may be a zinc finger transcription factor. Defects in this gene are a cause of Duane-radial ray syndrome (DRRS). [provided by RefSeq, Jul 2008] (NCBI Entrez Gene Database, 57167)

Set type: gene perturbation
Association: gene-gene perturbation associations by differential expression of gene A following perturbation of gene B
Measurement: gene expression by RNA-seq

Increased expression (287):
FOXP2, LCP2, PROC, DLX3, DGKB, ABCG8, AGER, PLEK2, CPED1, ALOX15B, SPHK1, EFHB, MSC, SOWAHB, SIAH3, C5orf58, SORCS3, GPR78, ELL3, IFI27, ALKAL1, ADM5, TRAM1L1, SMIM31, NOTCH2NLB,
SPAM1, RELN, KLF5, MISP3, ECEL1, LGALS14, SPINK1, SERPINE3, CA1, TRIM72, OR4F17, PEAR1, ALPK2, SIRPB1, MID2, ADTRP, GDNF, ZNF467, KCNJ9, PAX6, TRIM74, FAM221B, SGCG, BTBD16, LOXL4,
NR2F2, ALDH1A2, CD34, NLRP6, SOX30, OPN1LW, CSMD3, ANK2, THEMIS, PCDH7, TDRD1, LCN15, DPPA3, MPL, PRDM12, PTGS2, NMU, KLLN, IFITM10, CATSPERH, OR1C1, TMEM42, ZNF441, SRGAP1, GPR85,
PNPLA1, IL1R1, MS4A13, CLDN22, NPFF, C1QL3, CAPN9, ALDOB, EPCIP, TNS1-AS1, MINDY4B, DEFB131B, ATP5MGL, CFAP100, TAFA3, RTL9, PHF24, NFIA, SPATS1, SLC9A3, MYH13, MSX1, TBX22, KLHL34, CFHR3,
SIX2, SIX6, SRMS, NYAP2, CHADL, CARD18, SLC5A8, ZNF492, RAB44, PCDHB14, NR1I3, PTP4A1, FAM178B, MEOX2, OST4, AKR1D1, TSGA10IP, ERVFRD-1, ARL5C, PTPRQ, POMC, LRRTM1, MMEL1, TMEM132E, MAMLD1,
CGB7, FAM209A, ENTPD3, C22orf42, APBB1IP, NUPR1, SERPINA6, IL11, SPATA3, CYP4F22, RBBP8NL, GNA15, GAGE10, IGFBP7, GABRB3, CERKL, POF1B, DDB2, C11orf91, EMX2, KLK14, KLK5, CD247, PFN4, FAIM2,
OSR1, PLA2G2C, ADCY4, LAMB3, ETV3L, TTC24, SOSTDC1, ATP10B, CDH17, RAD51AP2, LRRC15, LRP2, CFAP61, SLC17A8, GCNT3, SCUBE3, SIGLEC15, SI, SH3KBP1, ACOX2, FZD1, TSKS, OR56B1, RTN4RL1, PTCRA,
DMTN, OR14A16, PRSS53, HS3ST4, CETP, LAMP5, P2RX7, LST1, PIK3C2G, ADAM29, SEMA7A, A3GALT2, ENDOU, GRAPL, AGR3, TTC36, POU3F2, C2CD4C, GTF2E1, ZNF789, PARG, RANBP1, PEG10, SPDYE10, STX19,
BMP2, SOX5, TCERG1, IAH1, GATB, CAMK1, ZNF324, EMILIN2, CYP2F1, STUM, GNA14, SORL1, TENT5A, ATP9A, CDH10, SYT16, ADGRL3, CD99, MED10, MEPCE, PBK, TOX, RUNDC3B, VPS4B, MMP16,
ZNF618, GPR34, APC, VIM, GCNT7, ABTB1, SFRP1, BUB1, ATP6V0A2, KCNJ2, CHD3, ZNF770, ST7, SORBS2, FOXP1, PSMC3IP, GPC6, PPIG, CXorf38, RHOH, ASAH1, CALB1, OGFRL1, NCAM1, ALDH16A1,
SNRPN, MSRB3, MSANTD2, NAALADL1, LRRN2, POLN, IKBKG, NEK3, ENOX2, SYT11, TUBB3, CALCRL, HNRNPD, KCND2, DGKA, SAMSN1, CHD2, UBE2M, SDCBP, ARID5B, PCSK5, SHROOM4, RCN2, LGR5, ZFHX3,
ANP32E, MYL12B, ENTR1, ZNF664, IER3, ZDBF2, NOL8, SS18L2, SSBP2, SPOP, SLF1, NIBAN1

Decreased expression (143):
KCTD19, CDHR2, TTLL11, ZNF773, CCDC169, TMEM17, PDGFB, FAT2, MYORG, ARRDC3, NINJ2, ASMT, PIWIL4, ECE2, BMX, UNC79, PRDM6, OR2AG2, TMEM196, SEC63, RCHY1, SLC4A9, FBLL1, SEZ6L2, RAC2,
MRFAP1, GPR162, IRF9, FAM161B, XPO1, BTK, RABL2A, RASA4B, LRP10, SPACA9, TEKT3, VSNL1, ITGA11, USP35, H3C14, ANKRD53, SDR42E2, ELFN1, GBP4, MSMP, TSPOAP1, KCNA3, RPS29, CPA6, WFDC1,
TMEM61, TIGD2, FKBP2, MCEE, SALL4, MAP3K6, TINAGL1, DKKL1, HYLS1, SLC7A3, UBE2C, GJA1, ATOSB, RGS2, CBX7, CEBPD, SRRM3, FAM151B, ERICH2, STK38, RAP1A, CALHM6, PPFIA1, DNMT3B, POLR3G,
MTMR1, ADAMTS16, TUSC3, PTP4A2, ZNF546, JAKMIP3, DOCK2, TMEM51, ACTC1, CCDC160, ICE1, EPHA1, TRIB2, PIP5K1B, FAAP24, ESRRB, CALCOCO2, TPST2, RAB26, IFIT5, WDR81, H2AC7, GCNT2, BCAP31, ARK2C,
MRPL32, COX6B2, ZNF671, CHD6, ATIC, DPY19L4, ENDOD1, MMP14, RAB35, CGNL1, CAPN15, KXD1, ATP11B, ODC1, KLHL17, POFUT3, CDCA3, REPS2, PTPN18, SLC9A9, PLCB4, CRIPTO, TXK, PET117, ETFRF1,
NCKAP5, MAVS, DHX36, TTN, TMEM126A, NPM3, TMEM231, DHRS12, PEX14, PALD1, RND2, DMKN, PGM2L1, DUSP14, CYB5R2, CMBL, MYBL1, TUNAR
